Metabolome Pcb 126 Glyphosate GSE109565 6
Homo sapiens, Enrichr library RNAseq Automatic GEO Signatures Human

Study: GSE109565
Set type: genes differentially expressed between conditions of a GEO RNA-seq study

Up-regulated or higher (250):
ABCB6, ABCC2, ABCG2, ABI3, ABLIM3, AC005336.4, AC012501.3, ACKR3, ADAMTSL1, AGXT, AHRR, AJUBA, AKAP17A, ALDH1A3, ALDH3A1, ALDH3A2, AMIGO2, ANKRD13C, ANKRD13C-DT, AOPEP, AREG, ARHGEF26, ARMC9, ARNT2, ATG16L1,
ATP6V1A, BCL3, BMF, CABLES1, CACNA2D3, CCN1, CDC14B, CDC42BPA, CDC42EP3, CDCP1, CDK15, CDK5RAP2, CEMIP, CEP250, CES2, CHST8, CLMP, CLTCL1, COL14A1, CPEB4, CRMP1, CTH, CYB561A3, CYP19A1, CYP1A1,
CYP1A2, CYP1B1, CYP2C19, CYP4F11, CYP7A1, DBH, DDIT4, DEPTOR, DGKD, DHRS3, DNAH5, DSTN, EDIL3, EFNA5, EPYC, ERBIN, ERCC6, EREG, EVC, EXT1, F2RL2, FAH, FAM107B, FAM171A1, FAT2,
FGD4, FHDC1, FMN1, FRMD4A, FST, FTSJ1, FUT6, FZD7, GALNT5, GAS6, GCLM, GLDN, GLS, GLYAT, GLYCTK, GNAZ, GPX3, GSR, HAPSTR1, HEG1, HIPK2, HNF4A, IDS, IGFBP1, IGFBP3,
IL1RAP, IL6ST, IRS2, ITGA11, ITGB3, JAML, JARID2, KIAA0930, KLC4, KYAT1, LACC1, LACTB, LEPR, LRP8, LUM, MAFG, MAPK6, MB21D2, MBL2, MCCC1, MEAK7, MLLT1, MLXIPL, MMP2, MOCOS,
MOK, MPDZ, MROH2A, MSC, MTSS2, MYH9, MYO10, MYOF, NABP1, NBPF1, NCKAP5, NFE2L2, NHERF2, NKD2, NLRC5, NMT2, NPEPPS, NTN4, OSBP2, PAK2, PALLD, PAPPA, PARD6B, PCSK5, PCSK6,
PDLIM2, PDP1, PELI2, PGD, PGPEP1, PHOSPHO1, PIEZO2, PIP4K2A, PLEC, PLEKHF1, PLEKHG4, PLEKHS1, PLOD2, PNMA2, PNPLA3, PORCN, PPARA, PRKCA, PRKD3, PRUNE2, PTGR1, PTS, PXDN, PXK, PZP,
RAB7B, RAP1GAP, RASSF6, RMDN2, ROBO1, RPTN, RRAD, RUNX2, SAMD12, SCG5, SEMA4F, SERPIND1, SERPINE1, SERTAD2, SLC12A8, SLC14A1, SLC23A2, SLC25A15, SLC25A18, SLC26A2, SLC2A1, SLC37A2, SLC44A1, SLC47A1, SLC47A2,
SLC6A6, SLC7A11, SLC7A5, SNX18, SOCS2, SP6, SRGN, SRXN1, SSH1, STC2, STK17B, STON2, SUSD1, SUSD4, TAB3, TAC1, TACR1, TAT, TGFA, THBS1, TIPARP, TLK1, TLR5, TMEM138, TMEM156,
TNFRSF11B, TNS3, TPRA1, TRIM10, TRIM15, TRIM16, TRIM16L, TRPM8, TSKU, TXN, TXNRD1, UGCG, UGT1A1, UGT1A3, UGT1A4, UGT1A6, UGT1A9, VASN, VDR, VEGFA, VWCE, ZBED11, ZBTB38, ZFAND5, ZIC2

Down-regulated or lower (250):
ABHD12 ABI3BP ABLIM2 ABR AC013461.1 ADCY8 ADD2 ADD3 ADGRB2 ADGRF5 ADGRL3 ADRA1A AHNAK AHNAK2 AMOTL1 ANKRD33B ANXA3 APOBEC3G ARHGAP20 ARHGAP21 ARHGAP24 ARHGAP29 ARHGEF10L ARL4A ARSL
AUTS2 BCAM BCL2L11 C1orf198 C1orf21 C2CD4A C4A C5 CACHD1 CAMK2D CAV1 CAVIN2 CBLN2 CCDC3 CCN2 CD180 CD82 CDC42EP1 CDC42EP4 CDCA7L CDH18 CDKN2C CHI3L1 CILP CLIC5
CLU CNN3 CNOT12 COBLL1 COL3A1 COL8A1 CPED1 CRYAB CTDSPL CX3CL1 CXCL13 DAB2 DAPK2 DCDC2 DEFB1 DIO2 DKK1 DLG3 DPP4 DPYD DUSP10 E2F8 EEF2K EEPD1 EFEMP1
EGLN3 ENTPD6 EPHA3 EYA4 FAM180A FBXO2 FLRT3 FOXD2 FRAS1 FZD1 GALNT1 GFRA1 GGCX GHR GPC6 GRB7 GUCY1A1 H2AC11 H6PD HACD2 HOXB13 HPX HSD17B6 ID1 ID3
IER5L IGFBP5 IGFBP6 IGFL1 IP6K3 ITGA3 JADE2 JAG1 JAG2 JDP2 KANK2 KCNB1 KCNJ16 KLHDC7A KLHL4 KRT14 KRT16 KRT19 LAMA1 LAMB1 LDAF1 LGALS8 LHX8 LMO4 LPL
LRIG3 LSP1 LTBP3 LYPD1 MAP1B MAP4K2 MAST4 MDFIC MGAM MGAM2 MGLL MGP MMP16 MMP28 MRS2 MSI2 MTHFR NAV2 NAV3 NDST4 NEB NEURL1B NFIA NHERF1 NIPAL2
NOTCH1 NPY6RP NRXN3 NUAK2 OLFML2A OSBPL6 OSR1 PAPLN PAPSS2 PARD3B PARM1 PCDH18 PCDH7 PDXK PDZD8 PEG10 PFKFB3 PIK3C2B PITPNM3 PLCL1 PLCXD3 PLD1 PLEKHH3 PLPP3 PLXDC2
PLXNA2 PODXL POSTN PPARGC1A PPL PPP1R1A PRKG1 PRKG2 PRLR PRX PTN PTPRQ PWWP3B PYGB RAB37 RARA RASGEF1B RHOBTB2 RHOBTB3 RHOU RIN2 RND3 RNF150 RTKN2 RTN4RL2
S100A10 SAMD11 SCARA3 SCEL SCN1B SELENOP SEMA3A SEMA3C SEMA3D SEMA6D SENP3-EIF4A1 SESN3 SFRP2 SGK1 SLC1A4 SLC25A51 SLC4A4 SLIT2 SLIT3 SMAD9 SMC4 SPATS2L SPRY1 STC1 STING1
SULF1 TCF4 TFEB TFPI2 TGFBR3 THEM6 THRA TIMP2 TLN2 TMEM97 TMSB4X TNFRSF19 TNS2 TNXB TRABD2B TRIM24 TSPAN2 UBA7 UNC5C USP2 VEPH1 WWC1 WWTR1 ZFP36L2 ZNF367
